# CPC001 HA1E 6H-mibefradil dihydrochloride-10.0

Organism: Homo sapiens
Source: Enrichr library LINCS L1000 Chem Pert
Set type: genes differentially expressed after treatment with a drug or compound
Resource: https://clue.io/

Up-regulated or higher (38):
- ABHD2 (abhydrolase domain containing 2, acylglycerol lipase)
- ABR (ABR activator of RhoGEF and GTPase)
- ALOX5AP (arachidonate 5-lipoxygenase activating protein)
- BATF (basic leucine zipper ATF-like transcription factor)
- BIN3 (bridging integrator 3)
- BIRC5 (baculoviral IAP repeat containing 5)
- CACYBP (calcyclin binding protein)
- CES2 (carboxylesterase 2)
- CHD5 (chromodomain helicase DNA binding protein 5)
- CLPX (caseinolytic mitochondrial matrix peptidase chaperone subunit X)
- CYP2E1 (cytochrome P450 family 2 subfamily E member 1)
- DNAJC4 (DnaJ heat shock protein family (Hsp40) member C4)
- DOCK6 (dedicator of cytokinesis 6)
- DSG2 (desmoglein 2)
- HUS1 (HUS1 checkpoint clamp component)
- IDUA (alpha-L-iduronidase)
- IGHM (immunoglobulin heavy constant mu)
- KAZALD1 (Kazal type serine peptidase inhibitor domain 1)
- KCNK5 (potassium two pore domain channel subfamily K member 5)
- KCNN4 (potassium calcium-activated channel subfamily N member 4)
- KLHL9 (kelch like family member 9)
- MAB21L1 (mab-21 like 1)
- MGRN1 (mahogunin ring finger 1)
- MTHFD2 (methylenetetrahydrofolate dehydrogenase (NADP+ dependent) 2, methenyltetrahydrofolate cyclohydrolase)
- NAXD (NAD(P)HX dehydratase)
- NOTCH1 (notch receptor 1)
- P2RY2 (purinergic receptor P2Y2)
- PRB1 (proline rich protein BstNI subfamily 1)
- PTK2B (protein tyrosine kinase 2 beta)
- SGF29 (SAGA complex associated factor 29)
- TG (thyroglobulin)
- TM9SF1 (transmembrane 9 superfamily member 1)
- ZNF232 (zinc finger protein 232)
- ZSCAN18 (zinc finger and SCAN domain containing 18)
- ZSCAN2 (zinc finger and SCAN domain containing 2)
- ZSCAN5A (zinc finger and SCAN domain containing 5A)
- ZSWIM1 (zinc finger SWIM-type containing 1)
- ZWILCH (zwilch kinetochore protein)

Down-regulated or lower (55):
ABLIM1, ADAM3A, AGL, AKR1B1, APBA1, ARID5B, ARRB2, ATG9A, ATP2B1, ATXN3, BAHCC1, BCLAF1, BCR, BIRC7, BPESC1, C11orf71, C1orf35, CALCOCO1, CALM1, CAMK1G, CARMIL1, CDC40, CHI3L1, CHMP1B, CLDN15,
CNPY2, CORIN, CORO1A, CPN2, CRHR1, CYP51A1, DKK3, DMWD, EDEM3, EPHA3, FBXO9, GOLGA1, GPATCH8, HCG4, HCN2, HLA-DMA, JPT2, KIF14, LPGAT1, ME2, NOSIP, PTPRF, RGS2, SMNDC1, ST7,
SYK, TARBP1, TSKU, URI1, XBP1
